Set: colforsin-913
Species: Homo sapiens
Database: Enrichr library Old CMAP
Set type: genes differentially expressed after treatment with a drug or compound
Resource: http://www.broadinstitute.org/cmap/

Up-regulated or higher (100):
ACACB ADGRG6 ADM AKR1C1 AKR1C2 AKR1C3 ANG AQP3 AVPI1 BAG1 BCL2 BCL2L11 BDKRB2 BHLHE40 BMERB1 BTG1 CASP9 CBLB CCN2 CCNG2 CD55 CEMIP CGA CITED2 CNTRL
CPE CREB3L1 CREM CSGALNACT1 CXCL12 CXCL8 CXCR4 DNAJB4 DNAJC12 DUSP1 DUSP4 EPAS1 ETS2 FAXDC2 FOS FOSL2 GBP2 GEM H2AC8 H2BC21 HBP1 HOXA5 HOXD13 IGFBP3 INHA
IRS2 ISG20 ITPR1 KLHL24 KRT17 LAMA3 LRIG1 MAP3K8 MTCL1 N4BP3 NAV2 NDRG1 NEDD9 NOL6 NR4A1 NR4A2 OASL PAWR PCP4 PDCD4 PDLIM5 PHLDA1 PTGS1 RAP1GAP RCAN1
RHOBTB3 RPS6KA2 SEMA3B SERHL2 SIK1 SLC25A16 SLC26A2 SNAI2 ST3GAL4 STARD13 SVIL SYBU TACC2 TADA3 TAF1C TEAD1 THBS1 TIGD6 TIMP3 TM4SF1 TMPRSS3 TRIB2 WIPF1 ZBED1 ZNF446

Down-regulated or lower (100):
MMP9, CEP70, SDC3, SH2B3, TDRD7, TMEM51, PAQR4, LRRC8E, SPHK1, ADCY6, HSPA2, PP14571, POLR1G, RPS6KA1, DIP2A, TPST1, SPC25, TTC33, CCNE1, ZW10, NECAP2, ZNF675, TOE1, TIPIN, TUBA4A,
CDR2L, BMP4, KLF10, POLE2, RGS19, HMOX1, MIR22HG, CSTF2, FHIP2B, P2RY2, BRIP1, HIRA, CEBPA, BBC3, NACC2, TNFRSF12A, SUN2, KMT5A, CYREN, LIN7B, CASKIN2, ZNF200, ZXDC, FOXC1, CCNE2,
RFWD3, PUS1, TXNIP, ANKFY1, MAGOHB, CCDC15, FCHSD2, SALL2, ID1, B3GNT2, EGR3, RIBC2, CDKN2C, C6orf47, KCNN4, RAD51AP1, CDCA4, DNALI1, P2RY6, GUSBP3, ADGRL2, SOBP, SLC25A22, PHLDA3, MTA2,
CHAC1, WDR76, GNL3LP1, MUM1, LOC285830, MKNK1, SRGAP2, MC1R, SKA1, FBRS, MCM10, CUTC, C21orf91, MAP3K20, CBR3, CASP3, MAP7D1, HEATR3, SCYL2, DOLK, PLCXD1, HCFC2, ZNF83, CFD, CRADD
